Set: CPC014 NPC 24H-BRD-K50140147-10.0
Species: Homo sapiens
Database: Enrichr library LINCS L1000 Chem Pert
Set type: genes differentially expressed after treatment with a drug or compound
Resource: https://clue.io/

Up-regulated or higher (106):
TCP10L3, PLIN3, TOX4, ADAT1, PDLIM4, ADAMTS8, COL4A3, NARS1, PRAF2, CYP2R1, MTMR7, IL16, APOBEC3A, KDM4B, HAVCR1, HUS1, BRD3OS, CLCNKB, ADCYAP1, CYB561, FERMT2, ANGPT2, CTTN, NR0B1, BLTP1,
NBR1, TAPBPL, ADRA2A, BCL7C, MT1G, SNAP25, QKI, GLRX, DPM2, PTPN21, TCP10L, NUBP2, HTR5A, GNL3L, NCR3, APOBEC3B, BAHCC1, INE1, MSX1, ESR1, TBC1D1, LMO4, CYP1A2, TCP11L1, DNMT3A,
CSK, CHN1, GSAP, PTPRC, NR0B2, UBR7, CCND2, CLEC16A, RBKS, TXNRD1, FOXO3, CREBL2, SFRP1, TDRD3, AHCYL2, CACNB2, ITIH3, WSB1, SNRPD3, OCEL1, PPP1R7, IL6ST, PIP4K2A, ALDOB, ALG12,
ADK, ZNF10, FBLN2, NR2E3, TGOLN2, MAP2K2, NUDT9, GABBR2, IFNA10, PDE6G, KBTBD11, XK, PIP, ITPKA, DTNA, NRXN2, NEU2, CTRB2, CTNNAL1, LRPAP1, NPHP4, ORC1, STK38, CTSE, ABCC5,
ERO1A, MLEC, KDM5B, CDC42EP4, ITGBL1, MEIS3P1

Down-regulated or lower (116):
HMBS, FN1, CEBPE, APOE, RAB27A, EPN1, ECPAS, FAM162A, CCDC40, ASPH, CYP1B1, CDK2, COL8A1, KEAP1, TRIB1, CD7, BCR, RITA1, CAPNS1, BDH2, PSMC6, FGA, SIRT5, FAM149B1, ASPHD1,
KIAA0319L, PVRIG, CD24, CALR, CCL19, ERBB2, CPNE6, CAPRIN1, CYSLTR2, CA12, CEP83, BMP1, FBXL12, HEG1, EXTL1, CALM1, GRID2, RRP8, NIBAN1, CACYBP, CCDC33, CDC42, PGRMC1, EPM2AIP1, NTRK2,
DENR, FPGT, AQP1, ARHGAP28, DKFZP547G183, GMNN, RPS6KA1, SEC61A2, PRKACA, LINC00652, CALM3, CYTL1, ABCB9, HNRNPL, ALDH18A1, ACO1, PPIG, CASP2, NRCAM, HFE, ANK2, GABRR2, SNTB2, ADGRB3, GGA2,
AMACR, CELSR1, ATXN7L1, CDK16, FAM163A, CYP1A1, LYN, COBLL1, ADCY2, EGR1, DHRS9, DIAPH1, ADAMTS7, IGFBP1, DNAJC9, ARHGAP25, WDTC1, ABCC3, DHRS2, DCAF8, COL10A1, GGA1, HHEX, DYNC2LI1, SLC25A16,
ITGA2, BHLHE40, CEACAM5, ASAP3, CCL18, AJAP1, IKBKE, CAMKK2, BCL7A, HTR3B, GRN, CLEC1B, CBL, ERG, CORO1A, DCUN1D4
